# CPC006 HT29 24H-evodiamine-10.0

Organism: Homo sapiens
Source: Enrichr library LINCS L1000 Chem Pert
Set type: genes differentially expressed after treatment with a drug or compound
Resource: https://clue.io/

Up-regulated or higher (100):
HLA-DRB6, CAND1, SEC61A2, PPARD, TFCP2, NCR3, CYP2W1, ADAM17, HSF4, EFCAB11, PVALB, FBXO2, ARG1, ASB9, IMPG1, CDC42, KNOP1, NBR1, BIRC3, MAP2K2, INPP5D, CPA2, OTOF, GPAA1, EIF4B,
LDLRAP1, HAVCR1, LINC00574, CARS2, C6orf120, FAM234B, PSG3, GPRASP3, PRUNE1, MEIS3P1, FHL1, CAT, CUL4B, COPZ1, INSL6, CDX4, PVR, DNAJC15, BMP1, BLOC1S1, RPN1, ATP2A3, SGF29, ITGB5, PRPF18,
INVS, CYP51A1, ADA, ARG2, MTMR7, CAND2, COX7C, CENPS, CACNA2D2, ZNF287, SH3BP5, KCNF1, RBM42, C1orf115, CCNF, EZR, E2F1, KATNA1, PLGRKT, SNTB2, DENND5B, LST1, CPA1, COL4A3, AGPAT1,
CASP1, HRH3, AIMP2, OXCT1, ITGB2, ANXA11, IFNA2, CTBP2, AQP5, CYP2A7P1, ATF7IP, TFDP1, PREP, AOX1, CTTN, PLEKHM1, AGRN, ZNF443, ARL14, CYP2R1, ATP6V0C, BAZ2A, ADAM12, OGT, ANGPTL8

Down-regulated or lower (179):
AASS, ABCF2, ABCG1, ACOX3, ACTB, AGBL2, AGK, ALX1, AMD1, ANO10, APBB2, APIP, APOC4, APOD, APPBP2, AQP1, ARHGAP35, ARID5B, ARTN, ASGR2, ASPH, ATF4, ATN1, ATP2A3, ATP5PF,
ATP8B4, ATXN7L1, AUP1, AURKA, B4GALT7, BBLN, BCAM, BLK, BNC2, BRCA2, BSPRY, BZW1, CA12, CA14, CA4, CALCRL, CALML3, CAPRIN1, CASKIN2, CASP10, CCDC15, CCL5, CCPG1, CCR9, CD58,
CDC16, CDK14, CDK4, CDK5R1, CDKL3, CDT1, CEP97, CES3, CHKB, CHRNA5, CLDN11, CLEC16A, CLEC4A, CLPP, CLTC, CMKLR1, CNOT4, CNTLN, COA1, COLGALT2, COPS8, CTRL, CTTN, CYLC1, DCK,
DDR2, DDX3X, DEFB1, DHRS12, DHX9, DICER1, DOK4, DOP1A, DPF2, DPM3, DUSP3, DUT, EGFR, EHBP1, EHMT1, EIF4EBP1, ELAC1, ERN2, ESR1, EXOC7, FKBPL, FLJ42627, FMO2, FOLH1, GAP43,
GLP2R, GM2A, GNAS, GPX1, GTF2H3, GTF3A, HDAC6, HDLBP, HGFAC, HLA-DMB, HNRNPH2, HSPB1, HSPH1, IGFBP1, IGFBP2, IL1R2, INF2, ING1, IQGAP1, ITGB3, KAT6A, KIF14, KLHL35, KRT14, LAGE3,
LDAH, LOC100506162, LRRC41, LSR, MAGI1, MELK, MLF1, MTCL1, MYDGF, MYL9, NAXD, NNT, NOS3, NPHP4, NPR2, NR2F6, NSUN6, ODAD2, PDIA6, PIP4K2B, PPFIA1, PPP6R1, PSME2, PTK2B, PTPRC,
RAB27A, RAI14, RBM15B, RBM6, RECK, REEP5, RHOV, RLBP1, SOX11, SPAG7, STK17A, SYPL1, TCF20, TDRD3, TM9SF1, TM9SF3, TMEM109, TOPBP1, TP53BP1, TSPAN3, TXNL4B, WASF3, WASHC5, WNT6, ZNF451,
ZNF586, ZNF813, ZNF862, ZWINT
